Organism: Homo sapiens
Source: Enrichr library LINCS L1000 Chem Pert
Set type: genes differentially expressed after treatment with a drug or compound
Resource: https://clue.io/

Up-regulated or higher (169):
NUDT21, RIMS2, POP5, HSP90B1, ANKRA2, PRCP, CAPRIN1, PLSCR3, TMEM97, ARHGDIA, CACNA1D, ZC3H7B, AURKB, HNRNPA3, PHGDH, CEACAM1, GAPDH, BAP1, RFX1, GLP2R, ARHGAP35, CLEC16A, B9D2, FOXP3, HTRA1,
ETV2, MVB12B, CLEC4M, AASS, TLCD3A, PLXNB1, SLC25A13, PTK2B, JPT2, BTNL2, APPBP2, ACTL6B, ACTG1, CYP4B1, RFPL2, AQP8, PLSCR4, ANO1, ANKRD12, BTN2A2, ZNF586, CEP97, PAN2, CLOCK, GLO1,
FOXC2, SRPK3, UBE2L6, EPOR, CLN3, MAIP1, CT62, ITGB3, CCL8, EP300, ERAP1, DICER1, ARHGAP33, ATP9B, BAG4, IGHM, C11orf71, PLP1, MPIG6B, FGF5, GAA, NREP, NOX4, ERLIN1, CCDC59,
ITM2B, CDKN1C, CBLL1, RNF6, DDX4, DMD, HOXD1, ERGIC3, BMP7, CGGBP1, CCR9, SYNGR3, ATP5MJ, CEP76, CFH, CACNA1I, PLXDC1, COL11A2, CD81, AMZ2, CNTN1, APEH, CCNA2, ANKRD17, GULP1,
STIMATE, ATRX, ADAMTS7, DDX23, RFC2, AURKA, GTF2E2, UBOX5, HADHA, HNF4G, POLD4, AKAP8L, CCR3, CENPC, KXD1, HFE, H2BC8, BSPRY, PLS3, HRC, AMDHD2, FANCL, MAPK1IP1L, TMEM258, ERG,
ART1, EML3, CCDC25, ALDOB, DTL, HSPH1, SQLE, C5, SYK, EPS8, ESR1, DBH, AVL9, APOE, PRDX6, CALM3, AMT, CTF1, KLF3-AS1, MELK, CDH15, GHRHR, GPD2, PTPN22, AKAP9,
CCL25, FAM168B, NTRK2, SLC30A10, SLC3A2, TRIM13, SLC38A7, MNAT1, DMAC2, NOTCH1, CDHR1, SPPL2B, DCUN1D4, CALU, TAF4, RAD50, ARID1A, AGBL5, RITA1

Down-regulated or lower (139):
DLGAP1, METRN, CNOT4, CACNA1I, HLA-DMA, CLUL1, LMF2, COPZ1, ACSBG1, BAHCC1, ANAPC5, KRT31, AFF3, INTS3, HUS1, APMAP, KDSR, ATP8B2, BCL6, PPP1R15A, ARHGEF18, SKP1, CYP39A1, CCNC, RBPMS,
DDX3X, RECK, GFPT1, NUP210, ARHGEF7, STXBP1, ELAVL2, ATP6V0C, ALDOA, HAB1, AHI1, EVA1B, CLINT1, COPB2, FERMT2, ASS1, PPP2R5D, KIF3B, ZFAND5, GPRC5B, TAF6, CPNE3, LPGAT1, CD320, COPS8,
ADAM12, RXYLT1, RLBP1, NPAS2, ETF1, ARFGEF1, AGER, ITCH, ZNF274, CPA2, QTGAL, BHMT2, HSPG2, ASB4, GAPDH, ATP2A3, PTPN13, DOCK2, ARL4A, HSPA1A, ADCY9, CCDC33, ARMH3, HFE, BCL7A,
EYA2, CBX8, CFLAR, IQCH, MBNL1, ERG28, GABBR2, HSPA13, LHX2, C6orf62, HLA-DRA, CDKN2D, IFT74, SMNDC1, PPP1R16B, REEP5, IL6ST, ENC1, NPR1, ELK4, DSP, ZNF451, GPR135, AIF1, YRDC,
SNTB2, CD27, NUS1P3, GOLPH3, KATNA1, NAV2, AKT1, SPAG7, CSGALNACT2, IGFBP1, OXA1L, HBS1L, TP53BP1, ENPP1, MAPKAPK2, IDH3G, RMC1, HTR5A, ATP6V0E1, CDC14B, PPID, ENDOU, AGPAT1, LINC01565, ATF4,
CLEC1B, DNASE2, TPT1P8, NALF2, GABPA, FZR1, ARF1, ADAM28, TMEM132A, COPE, GUSB, DENND3, COPS7B, CIB2

Gene set: CPC006 VCAP 6H-parthenolide-20.0
